# CRCGN015_MCF10A.TP53.M_24H:G24

Organism: Homo sapiens
Source: Harmonizome dataset Carcinogenome Chemical Perturbation Carcinogenicity Signatures
Set type: small molecule perturbation
Association: gene-small molecule perturbation associations by differential expression of gene following small molecule perturbation
Measurement: gene expression by L1000 assay

4,8-dihydroxy-2-quinolinecarboxylic acid 11.1 um perturbation at 24 h in MCF10A.TP53.M (Carcinogenome)

Increased expression (10):
- EIF1AY (eukaryotic translation initiation factor 1A Y-linked)
- KDM5D (lysine demethylase 5D)
- TCTN1 (tectonic family member 1)
- CAPN1 (calpain 1)
- DDX3Y (DEAD-box helicase 3 Y-linked)
- RPS6KA1 (ribosomal protein S6 kinase A1)
- MAP2K5 (mitogen-activated protein kinase kinase 5)
- USP9Y (ubiquitin specific peptidase 9 Y-linked)
- CDKN1B (cyclin dependent kinase inhibitor 1B)
- CEBPD (CCAAT enhancer binding protein delta)

Decreased expression (12):
- KDM3A (lysine demethylase 3A)
- YME1L1 (YME1 like 1 ATPase)
- EIF5 (eukaryotic translation initiation factor 5)
- KDM5C (lysine demethylase 5C)
- HSPA1A (heat shock protein family A (Hsp70) member 1A)
- NGRN (neugrin, neurite outgrowth associated)
- SMC1A (structural maintenance of chromosomes 1A)
- GRWD1 (glutamate rich WD repeat containing 1)
- LOC124905557 (eukaryotic translation initiation factor 1A, X-chromosomal)
- UBA1 (ubiquitin like modifier activating enzyme 1)
- DDX3X (DEAD-box helicase 3 X-linked)
- PPP2R3C (protein phosphatase 2 regulatory subunit B''gamma)
